# Extensively Dysregulated Osteogenesis Imperfecta GSE154748 1

Organism: Mus musculus
Source: Enrichr library RNAseq Automatic GEO Signatures Mouse
Set type: genes differentially expressed between conditions of a GEO RNA-seq study

Up-regulated or higher (250):
Pdgfa, Cabp1, Arfgap3, Zcchc12, Fermt2, B3gnt9, Spry4, Lyplal1, Itga11, Gsg1l, Plpp5, Armcx2, Mpzl1, Fam167a, Dync1i1, Phf13, Tecrl, Klhl13, Nkd2, Fam3c, Pygo1, Pomt2, Aox1, Slc39a7, Tubb3,
Rhoc, Zfp623, Fkbp7, P4ha2, Tspyl4, Papss1, Ssr4, Kdelr3, Pdgfc, Syt9, Pgm3, Dusp18, Lpin3, Csad, Drp2, Nfatc4, Mpv17l, Cma1, Reck, Fam180a, Insig1, Ccdc157, Maged2, Pxdc1, Arf4,
Etv5, Loxl3, Cnpy2, Kcnn1, Rom1, Gorasp1, Ggcx, Dysf, Adm2, Asb4, Sar1a, Hilpda, Npnt, Serf1, Sec16b, Lurap1l, Dap, Tnfrsf19, Erlec1, Cacfd1, Gask1a, Rora, Fam8a1, Arfip2, Pdia5,
Cyb5r2, Hoxb2, Wnt5a, Sec23a, B4galt2, Papss2, Cd74, H2-Eb1, Spart, Tmem150a, Nme2, Lhx2, Gstp2, Cdk7, Lgr6, Ostc, B3glct, Hapln4, Armcx3, Khdrbs3, Ccdc8, Wfs1, Zfp354c, RP23-328F3.4, Pecr,
Lrrc75b, Dnm1, Bmp7, Gpt2, Gtf2ird1, Tbrg1, Gramd2a, Klhl22, Stk39, Sh3bp4, Frmd6, Serpinh1, Txndc5, Pdgfrl, Tm4sf1, Trpv4, Fam114a1, Tmem39a, Creb3l1, Lix1l, Ykt6, Gstz1, Kdelr2, Ttc39b, Fbxo17,
H2-Aa, Tuba1a, Pltp, Disp1, Tcf7, Sardh, Msrb3, Cog6, Elp3, Sema3b, Apcdd1, Srpx2, Nnmt, Enox1, Kif21a, Extl1, Rhoq, Fgf21, Cybrd1, Golt1b, Zfp365, Slc39a13, Atf5, Prrx1, Habp4,
Gpx8, Rcn1, Tnfrsf11b, Gmppa, Scube3, Calu, Pacsin1, Tmem45a, Pfn2, Gale, Arhgef25, Eef1akmt3, Pja1, Ccnd1, Chac1, Glt8d1, Hid1, Slc2a13, Gnb5, Fubp3, Fzd1, Cd276, Ccdc149, Slc35f5, Slc35a2,
Slc7a3, H2-Ab1, Arl4c, Pcdhb4, Snap47, Sec61a1, Bmp4, Fkbp14, Wnt4, Cadm1, Meis3, Tsku, Pdzd4, Tulp3, Atp8b2, Lpar1, Lamb2, Emid1, Me1, Yif1a, Hoxa11, Mdfi, Gpr162, Fkbp11, Hand2,
Nab2, Plod1, Nrbp2, Tmem151a, Rap1gap, Ibsp, Pycr1, Cd1d1, Chchd2l2, Acot6, P4ha1, Ssr2, Bcat1, Notum, Prdx4, Scube1, P3h3, Slc2a10, Camk2a, Cfap300, Pyroxd2, Aga, Zfp9, Slc41a2, Ptpn4,
Slc12a8, Ndrg4, Arl1, Srprb, Lman1, Dkk3, Yap1, Rapgef4, Arhgef19, Cdr2l, Fabp3, Nat8f3, Ift20, Bcar1, Rpl39l, Gfra4, Slc1a4, Brsk1, Mmp14, Fosb, Timp1, Prkar1b, Matcap1, P3h4, Rbp4

Down-regulated or lower (250):
Tfdp1, Tesk2, Stxbp2, Gvin3, Rab11fip1, Arrdc3, Ltf, Bst1, Ly75, Prok2, G6pdx, Atxn7l1, Nhsl2, Mgam, Plekho2, Pygl, Vav3, Gtse1, Cxcr2, Ipcef1, Tmpo, Syne1, Cpne3, Dhrs9, Capn1,
Map3k9, Plcb2, Depdc1b, Akna, Emilin2, Nlrp12, Il18rap, 6430548M08Rik, Pik3cg, Dock5, Diaph1, Ifit1bl2, Pira1, Dedd2, Kif18b, Ncf2, Lrg1, Gm8459, E2f2, Siglece, Asf1b, Glipr2, Ptk2b, Pim1, Lrrc8d,
Pxn, Acp3, Pik3cd, Cd300lb, Serpinb1a, Cdkn2d, Cdc20, Plk1, Ptpn6, Stk10, Siglecf, Cdca8, Itgam, Was, Abhd5, Arap3, Chrna10, Apaf1, Dmxl2, Cybb, Arhgap11a, Kcnab2, Kif20a, Slc28a2, Rab3d,
Card9, Cd33, Vsir, Pnkp, Alas1, Rps6ka2, Adam8, Ikzf1, Ncf4, Lrch4, Ampd3, GM14548, Adpgk, Psd4, Gadd45a, L1cam, Slc22a15, Tnfrsf21, Padi4, Foxd4, Xdh, Ifnlr1, Rgs14, Inpp5j, Csf3r,
Csf2rb, Megf9, Gyg1, Mmp8, Flot2, Myo1f, Cpne2, Arid3a, Dgat2, Kif22, Sema4a, Ppp1r3d, Rhbdf2, Ccdc71l, Pilrb1, Arhgap19, Gmip, Aldh3b3, Fgr, Gpr84, Cnr2, Itgal, Itgb2l, Mxd1, Met,
Pirb, Gcnt2, Rps6ka1, Tor4a, Hk3, Abcd2, Gca, Hrh2, Hck, Tgfbi, Nbeal2, Cd24a, Gas7, Nherf1, Slc40a1, Grk6, Rrm2, Nfkbid, Ccdc88b, Aurkb, Cd300lf, Mmp25, Abca7, Itgb2, Slc2a3,
Sfxn5, Cdc45, Pag1, Sorl1, Cebpe, Slfn4, Cers6, Alox5, Aurka, Nt5c3, Nfe2, Kifc1, Ltb4r1, Relt, H2ax, Ripor2, Nckap1l, F13a1, Nfam1, Lin28a, Rin3, Dbf4, 4930438A08Rik, Zfp217, Plxnc1,
Lbr, Spi1, Naip2, Tiam1, Mbp, Tmem131l, Rflnb, Gm7694, Sephs2, Celsr3, Cfap43, Rasgrp4, Treml6, Fhip1b, Pram1, Atp8b4, Racgap1, Kbtbd7, Tmc8, Rcsd1, Tspoap1, Plcg2, Trpm2, Abca13, Ccdc125,
Anxa1, Tcp11l2, Ankrd22, Faap24, Tbc1d2, Il17ra, Gfod1, Ggt1, Kif11, Tarm1, Cd177, Mxd3, Fmnl1, Ugt1a7c, Lilra6, Vav1, C3, Nlrp1a, Acsl1, Gda, Tmem154, Pif1, Tacc3, Arhgap4, Rab27a,
Mtus1, Asprv1, Anxa11, Arhgap45, Fam217b, Pi16, Trim30b, Myo1g, Ndc80, Fbxl14, Mocos, Nin, Lcp1, Dennd3, Rhou, Ncf1, Lrrk2, Irak3, Pik3cb, Clec5a, Kif2c, Aatk, Rap1gap2, Lbp, Unc13d

Study: GSE154748
